# CPC018 NPC 24H-piceatannol-10.0

Organism: Homo sapiens
Source: Enrichr library LINCS L1000 Chem Pert
Set type: genes differentially expressed after treatment with a drug or compound
Resource: https://clue.io/

Up-regulated or higher (95):
MBNL2 RGS5 CCP110 METTL4 DTL DNAJB2 GNL3L CCND2 CLCNKB NPHP4 PKLR TDRD3 RFX1 CAPG SUPV3L1 RNASEH2A IMPG1 NQO2 EHD3 HMOX1 AAGAB PCDH1 NR0B1 C2CD2L DTNB
BBS9 RPAP1 PLXNA1 CREM ADRA1A SOX11 ARHGEF16 ANKRD12 PPP2R5B KANSL1L KCND3 AASS RBMS1 KDM5B CYCS DSTNP2 ADH5 P4HA2 NTRK2 EI24 ACAD8 FAM131B BHMT2 EDA2R PRR5
NR0B2 LOC100170939 PLSCR2 DIMT1 CD81 SLC3A2 PPP2R5C FOXF1 CREB1 MLNR L1CAM PURA TBX10 CLN3 AKT3 ADAP1 RIMS2 PTK2B DDX27 CCKAR EP300 ITIH4 RPL18 OAT CRISP3
GRWD1 GSAP IL16 NOC2L RBKS ICOS PODXL SLC29A1 SMC1A PRX CASKIN2 SRPK3 PKP3 SNHG20 ASCL1 CTF1 CEBPZ ODR4 CRBN FBXW10B

Down-regulated or lower (88):
ACRV1, ACSBG1, ACTL8, ADCY2, ADGRE5, AKR1C1, ALMS1, ANXA11, APAF1, ARHGAP25, ARTN, ASPH, ATP5MJ, BCL7A, BCLAF1, BHLHE40, BMP7, BTBD7, BTK, C1QB, C6orf47, C6orf62, CASP1, CASP2, CCDC15,
CCL18, CCNP, CD8B, CDKN2D, CHD7, CHD8, CHRNA4, CLCA2, CMPK1, CNOT6, CNOT8, CNPY2, CORO1A, CPLANE1, CPNE3, CRIPT, CRYGA, CRYGC, CSNK1G1, CTNNA1, CYLD, DDOST, DHRS2, DNAJB4, DRD3,
EAF2, EPB41L2, ESYT1, ETAA1, FAM149B1, FAM53B, FUBP1, GABRR2, GCAT, GM2A, GPR135, GPRASP3, GYG2, H2BC8, HDAC6, HERC6, HNRNPH2, HOXB8, IFT74, IGFBP1, IPO9, KIR2DS1, KRT31, LINC00574, MTCL1,
NR4A2, NRIP3, PCLAF, PIGB, PSME4, PTMA, RAI14, RETREG2, RRP1B, SBSPON, SLC25A13, TBC1D9, ZNF862
